# Erythromycin_A-427

Organism: Homo sapiens
Source: Harmonizome dataset Tahoe Therapeutics Tahoe 100M Perturbation Atlas
Set type: drug perturbation
Association: gene-drug perturbation associations by differential expression of gene following drug perturbation
Measurement: gene expression by RNA-seq

Erythromycin perturbation in A-427 cell line (Tahoe Therapeutics)

Increased expression (100):
PTMA NAP1L1 HSP90AB1 AKAP12 SERPINB2 HMGA2 NLGN1 ACTG1 PA2G4 RPS2 RSL1D1 MKI67 TPI1 H1-0 TPT1 TUBA1B NUCKS1 CALR ADIPOR2 SMURF2 IFIH1 LOC102724023 PHLDA1 ROBO2 CENPF
FTH1 RPL26 HSPA5 EIF4G1 NARS1 EGR1 CCT5 DHX36 NAV3 HDGF PGAM4 GCG KPNB1 RPS8 SRGAP1 DNMT1 GNAS RPL4 RPS7 HSPA8 CUX1 UNC13A CALM2 MYPN ASAP1
DNAJC5 EIF4H TGM2 RPS6 CDK12 EZR EHBP1 EPRS1 EIF2AK1 THRAP3 GNB1 RACK1 CREBBP ARID1A HADHA SET HMGB2 SSR3 TM9SF4 ASPH TPM4 NPM1 RAD23A YBX3 HNRNPAB
BCLAF1 PPP1R15A CHD4 VCAN BRIX1 FBXO27 PTPRF BAZ2A WDR43 PMEPA1 LARP1 RAB7A SNCA RPS3 PTGES3 NFE2L1 NOLC1 JUN ANO6 SRRM2 BNIP3 TOP2A LRRC23 PABPC4 LARS1

Decreased expression (100):
- AREG (amphiregulin)
- TMSB10 (thymosin beta 10)
- VIM (vimentin)
- PDE4D (phosphodiesterase 4D)
- SLC2A3 (solute carrier family 2 member 3)
- TXNRD1 (thioredoxin reductase 1)
- ZBTB20 (zinc finger and BTB domain containing 20)
- USP34 (ubiquitin specific peptidase 34)
- ANKRD12 (ankyrin repeat domain 12)
- ITGB1 (integrin subunit beta 1)
- ALDH1A1 (aldehyde dehydrogenase 1 family member A1)
- MDM2 (MDM2 proto-oncogene)
- CPOX (coproporphyrinogen oxidase)
- MMP12 (matrix metallopeptidase 12)
- FXR1 (FMR1 autosomal homolog 1)
- FTL (ferritin light chain)
- HNRNPA2B1 (heterogeneous nuclear ribonucleoprotein A2/B1)
- TMEM41B (transmembrane protein 41B)
- RPS19 (ribosomal protein S19)
- BIRC6 (baculoviral IAP repeat containing 6)
- YAP1 (Yes1 associated transcriptional regulator)
- VMP1 (vacuole membrane protein 1)
- POLR2A (RNA polymerase II subunit A)
- PCM1 (pericentriolar material 1)
- RB1CC1 (RB1 inducible coiled-coil 1)
- NFAT5 (nuclear factor of activated T cells 5)
- ADGRG6 (adhesion G protein-coupled receptor G6)
- BCAS3 (BCAS3 microtubule associated cell migration factor)
- EXOC6B (exocyst complex component 6B)
- TNPO1 (transportin 1)
- PDE4B (phosphodiesterase 4B)
- NDUFV2 (NADH:ubiquinone oxidoreductase core subunit V2)
- BIRC3 (baculoviral IAP repeat containing 3)
- RAPGEF6 (Rap guanine nucleotide exchange factor 6)
- UAP1 (UDP-N-acetylglucosamine pyrophosphorylase 1)
- ERC1 (ELKS/RAB6-interacting/CAST family member 1)
- ATP5F1B (ATP synthase F1 subunit beta)
- AKT3 (AKT serine/threonine kinase 3)
- EIF4A2 (eukaryotic translation initiation factor 4A2)
- SEMA3A (semaphorin 3A)
- MED13L (mediator complex subunit 13L)
- TEAD1 (TEA domain transcription factor 1)
- CNRIP1 (cannabinoid receptor interacting protein 1)
- DKK1 (dickkopf Wnt signaling pathway inhibitor 1)
- ERRFI1 (ERBB receptor feedback inhibitor 1)
- XPO1 (exportin 1)
- RPS23 (ribosomal protein S23)
- ATP11A (ATPase phospholipid transporting 11A)
- EPHA6 (EPH receptor A6)
- CCNL1 (cyclin L1)
- NEK7 (NIMA related kinase 7)
- PCDH7 (protocadherin 7)
- RPLP1 (ribosomal protein lateral stalk subunit P1)
- SBF2 (SET binding factor 2)
- SLC38A2 (solute carrier family 38 member 2)
- WWOX (WW domain containing oxidoreductase)
- EDN1 (endothelin 1)
- CRISPLD1 (cysteine rich secretory protein LCCL domain containing 1)
- BPTF (bromodomain PHD finger transcription factor)
- GFPT1 (glutamine--fructose-6-phosphate transaminase 1)
- SMC4 (structural maintenance of chromosomes 4)
- CCSER1 (coiled-coil serine rich protein 1)
- PIK3CA (phosphatidylinositol-4,5-bisphosphate 3-kinase catalytic subunit alpha)
- TENM3 (teneurin transmembrane protein 3)
- ERO1A (endoplasmic reticulum oxidoreductase 1 alpha)
- RPS5 (ribosomal protein S5)
- GSK3B (glycogen synthase kinase 3 beta)
- POTEF (POTE ankyrin domain family member F)
- LRBA (LPS responsive beige-like anchor protein)
- MON2 (MON2 regulator of endosome-to-Golgi trafficking)
- KDM5A (lysine demethylase 5A)
- ATP11B (ATPase phospholipid transporting 11B (putative))
- DDX5 (DEAD-box helicase 5)
- NRXN3 (neurexin 3)
- TBK1 (TANK binding kinase 1)
- SMCHD1 (structural maintenance of chromosomes flexible hinge domain containing 1)
- EPHA5 (EPH receptor A5)
- CAMKMT (calmodulin-lysine N-methyltransferase)
- NFE2L2 (NFE2 like bZIP transcription factor 2)
- TRA2B (transformer 2 beta homolog)
- CEP95 (centrosomal protein 95)
- PGK1 (phosphoglycerate kinase 1)
- PCBP2 (poly(rC) binding protein 2)
- ETNK1 (ethanolamine kinase 1)
- RPL23 (ribosomal protein L23)
- IPO7 (importin 7)
- CXADR (CXADR cell adhesion molecule)
- RPS27 (ribosomal protein S27)
- ACTR2 (actin related protein 2)
- TBC1D5 (TBC1 domain family member 5)
- CEP192 (centrosomal protein 192)
- RPS20 (ribosomal protein S20)
- IGF2BP3 (insulin like growth factor 2 mRNA binding protein 3)
- FER (FER tyrosine kinase)
- ANXA1 (annexin A1)
- RPS29 (ribosomal protein S29)
- PEG10 (paternally expressed 10)
- NEBL (nebulette)
- MBD5 (methyl-CpG binding domain protein 5)
- JMJD1C (jumonji domain containing 1C)
